Organism: Homo sapiens
Source: Enrichr library RNAseq Automatic GEO Signatures Human
Set type: genes differentially expressed between conditions of a GEO RNA-seq study

Up-regulated or higher (250):
ABL2, AC093616.4, ACHE, ACTBL2, ADGRE5, AEN, AMIGO2, ANGPTL4, ANKRD33B, ANXA10, AOC3, ARHGEF28, ARL4C, ARRDC2, ARRDC3, ARSI, ASPHD2, ATF3, ATP10A, BAAT, BCAR3, BCL6, BHLHE40, BHLHE41, BIRC3,
BRD2, CA12, CA9, CACTIN, CCL7, CCNL1, CD44, CD83, CDH16, CDH6, CERKL, CHD1, CHD2, CIART, CLK1, CLK4, CMAHP, CPA4, CREBRF, CRY1, CSF1, CSRNP1, CXCL1, CXCL2, CXCL3,
CXCL8, CXCR1, CYP1B1, DOK5, DRAM1, DUSP1, DUSP4, DUSP6, EGR2, ELF3, EVA1A, F2RL1, FERMT3, FJX1, FLCN, FOS, FOSB, FOSL1, FOXN2, GAL3ST1, GALNT12, GALNT15, GDF15, GFPT2, GPBP1,
GREM1, GTF2IRD1, H2BC18, H2BC8, HAPLN3, HAS1, HAS2, HLA-E, HLF, HRH1, HSPA6, ICAM1, IER5, IFRD1, IL11, IL1B, IL33, IL33R, IL6, INHBA, INTS6, IP6K3, IPMK, IRAK2, IRF1,
IRF7, IRF8, JUNB, KANSL1, KCNAB1, KCNG1, KCNJ6, KCNN1, KLF10, KLF5, LAYN, LDB2, LIF, LINS1, LOX, LOXL3, LSMEM1, LTA, MAFF, MAP3K8, MEDAG, MICB, MIDEAS, MRC1, MRGPRX2,
MVP, MX1, MYH16, MYO10, MYRFL, NAMPTP1, NBPF10, NBPF19, NFATC2, NFKB2, NFKBIA, NFKBIZ, NPC1L1, NPIPB6, NPIPB7, NPIPB9, NR1D1, NR4A1, NR4A2, NR4A3, NR6A1, NRG3, NT5E, NUAK2, NXPE2,
OAS1, OAS3, PAPPA, PCDH15, PCF11, PCSK9, PDCD1LG2, PDE7A, PDK4, PER1, PER2, PFKFB4, PHB1P5, PIM1, PIM3, PLA2G4A, PLAT, PLAUR, PLK3, PMAIP1, PPM1D, PPP1R15A, PPP4R2, PRKXP1, PTAFR,
PTGIS, PTGS2, PTP4A1, PTPRN, PTX3, RAPGEF2, RBBP6, RELB, RFLNA, RFX3, RGS4, RP11-152F13.10, RP11-159D12.5, RP11-302B13.5, RSRC2, SELPLG, SERPINB8, SERPINE1, SGK1, SH2B3, SIX4, SKIL, SLC12A8, SLC19A2, SLC20A1,
SLC25A25, SLC2A10, SLC2A5, SLC2A9, SLC43A3, SLC5A3, SMOX, SNAI1, SNAPC1, SNX16, SOCS3, SOX17, SP100, SPACDR, SPDYA, SPHK1, SPINT1, SPOCD1, SRGN, STC1, STC2, SUCNR1, TAF4B, TET3, TFPI2,
TG, TGIF2-RAB5IF, THBD, TIPE3, TLE1, TLE3, TM4SF1, TMED7-TICAM2, TMEM158, TMEM200A, TMEM255B, TMEM87B, TNFAIP3, TPBG, TRAF1, TRIM38, UGCG, ULBP2, VDR, VEGFC, WNK4, ZBTB2, ZBTB21, ZC3H12A, ZNF143

Down-regulated or lower (250):
A4GALT, AC013461.1, ACAT1, ACSM5, ACTA1, ACTC1, ADHFE1, ADPRHL1, AGTR2, AIF1L, ALAS2, ALDH6A1, ALDOC, AMT, APOBEC2, AQP10, ASB2, ASF1B, ATPAF1, BCKDHA, BIRC5, BMP5, BMP7, BZW2, C14orf180,
CALN1, CAMK2A, CAMK2B, CAP2, CAPN3, CASQ1, CASQ2, CAT, CCDC34, CCNA2, CCNB2, CD36, CDC20, CDC45, CDC6, CDCA5, CDCA8, CDH3, CDIN1, CDK1, CENPF, CENPU, CEP55, CIRBP, CKAP2L,
CKMT2, CLIC5, CLYBL, COL11A2, COL21A1, COL9A1, COLQ, CORIN, CORO6, CPNE4, CPNE5, CPVL, CRABP2, CRYM, CSRP3, CTD-2192J16.24, CTD-2587H24.4, DEPDC1, DES, DHFR, DHFRP1, DIRAS3, DLGAP5, DOK7, DTL,
E2F1, EFCAB7, EFNB3, ENPP5, EPHX2, EPN3, FABP3, FAM13C, FAM185A, FAM78A, FANCL, FBXL22, FEN1, FERMT1, FGF12, FILIP1, FOXRED1, FPGT, FPGT-TNNI3K, FRMD3, FRMD5, FSD2, FXYD1, FXYD6, G0S2,
GABRA4, GALM, GATB, GINS2, GNG7, GOT1, GPD1, GPX3, GUCY1A1, HADH, HCN4, HEY2, HHATL, HJURP, HMGB2, HMGB3, HMGCLL1, HOPX, HRC, HRH2, HSPB3, HSPB7, ICA1, INKA2, ITGA10,
ITGB1BP2, KCNIP2, KCNIP4, KIAA1143, KIF20A, KIF22, KIF2C, KIFC1, KLHL23, LDB3, LDHD, LEFTY2, LMOD2, LRRC10, LSMEM2, MAOB, MARCHF11, MB, MCM5, MDH1, MKS1, MLIP, MOG, MPPED2, MSS51,
MTERF2, MTURN, MTUS2, MYBL2, MYL2, MYL4, MYL7, MYOCD, MYZAP, NAP1L3, NCAPH, NDC80, NDUFS2, NEBL, NEK2, NES, NHLRC3, NREP, NSMCE4A, NUCKS1, NUF2, NUSAP1, PARP1, PBK, PDHA1,
PDK1, PDK2, PGAM2, PHACTR1, PKIA, PLCB2, PLCXD3, PLK1, PLPP7, PMEL, PPAN-P2RY11, PPP1R12B, PPP1R14C, PPP1R1A, PPP1R3C, PRC1, PRIMA1, PRKAR2B, PRMT6, PTGES3L, RAB9B, RAD51AP1, RBM38, RCSD1, RMI2,
RNF207, RP11-745O10.4, RP11-949J7.8, RPE65, RRM2, RXRG, SCRN3, SELENOP, SFRP5, SFT2D3, SH3BGR, SLC26A9, SLC27A6, SLC2A8, SLC30A3, SLC35D3, SMPX, SORBS1, SORBS2, SPEG, SPSB4, STAT4, STRIP2, SUSD2, SYNPO2L,
TAF9B, TBX5, TCAP, TESC, TLCD4, TMEM144, TMEM163, TMEM71, TMOD1, TNMD, TNNC1, TNNI1, TNNI3, TNNT2, TRIM54, TRIM55, TRIP13, TXLNB, UBE2E1, VIPR1, VSNL1, VSTM2L, YPEL1, ZC4H2, ZWINT

Gene list: Rna-Seq Ipsc-Cardiomyocytes Infected Sars-Cov-2 GSE150392 1
Study: GSE150392
